BRD-K88573743_A443654_BT20_24_h_3.33_um
Homo sapiens, Harmonizome dataset LINCS L1000 CMAP Signatures of Differentially Expressed Genes for Small Molecules

Set type: small molecule perturbation
Association: gene-small molecule associations by differential expression of gene following small molecule perturbation
Measurement: gene expression by L1000 assay

Increased expression (117):
- AKAP8L (A-kinase anchoring protein 8 like)
- IL2RG (interleukin 2 receptor subunit gamma)
- IFRD2 (interferon related developmental regulator 2)
- IGFBP3 (insulin like growth factor binding protein 3)
- COL11A1 (collagen type XI alpha 1 chain)
- SOD2 (superoxide dismutase 2)
- SERPINA1 (serpin family A member 1)
- AHNAK2 (AHNAK nucleoprotein 2)
- HLA-DPA1 (major histocompatibility complex, class II, DP alpha 1)
- SPON1 (spondin 1)
- ENO2 (enolase 2)
- CRYAB (crystallin alpha B)
- ECHDC2 (enoyl-CoA hydratase domain containing 2)
- SCD (stearoyl-CoA desaturase)
- SATB2 (SATB homeobox 2)
- RGS2 (regulator of G protein signaling 2)
- ASPN (asporin)
- RBP4 (retinol binding protein 4)
- DDR1 (discoidin domain receptor tyrosine kinase 1)
- TOR1A (torsin family 1 member A)
- ALB (albumin)
- SELENOP (selenoprotein P)
- IL6R (interleukin 6 receptor)
- SLC1A3 (solute carrier family 1 member 3)
- CHL1 (cell adhesion molecule L1 like)
- RRAGD (Ras related GTP binding D)
- DKFZP586I1420 (uncharacterized protein DKFZp586I1420)
- ERBB4 (erb-b2 receptor tyrosine kinase 4)
- CPE (carboxypeptidase E)
- ANKRD10 (ankyrin repeat domain 10)
- MBD4 (methyl-CpG binding domain 4, DNA glycosylase)
- NCK1 (NCK adaptor protein 1)
- FST (follistatin)
- MAFB (MAF bZIP transcription factor B)
- CHI3L1 (chitinase 3 like 1)
- EIF1AY (eukaryotic translation initiation factor 1A Y-linked)
- MLLT11 (MLLT11 transcription factor 7 cofactor)
- WT1 (WT1 transcription factor)
- LRRC15 (leucine rich repeat containing 15)
- PLOD2 (procollagen-lysine,2-oxoglutarate 5-dioxygenase 2)
- CPD (carboxypeptidase D)
- GADD45B (growth arrest and DNA damage inducible beta)
- TMEM259 (transmembrane protein 259)
- HLA-DMA (major histocompatibility complex, class II, DM alpha)
- TYROBP (transmembrane immune signaling adaptor TYROBP)
- SULF1 (sulfatase 1)
- GPNMB (glycoprotein nmb)
- MDFIC (MyoD family inhibitor domain containing)
- CLEC7A (C-type lectin domain containing 7A)
- FAM8A1 (family with sequence similarity 8 member A1)
- PDZD2 (PDZ domain containing 2)
- SST (somatostatin)
- ENPP2 (ectonucleotide pyrophosphatase/phosphodiesterase 2)
- MCL1 (MCL1 apoptosis regulator, BCL2 family member)
- CCL20 (C-C motif chemokine ligand 20)
- GUCY1B1 (guanylate cyclase 1 soluble subunit beta 1)
- MXRA7 (matrix remodeling associated 7)
- 1060P11.3
- STK38L (serine/threonine kinase 38 like)
- FEZ1 (fasciculation and elongation protein zeta 1)
- SRPRA (SRP receptor subunit alpha)
- TF (transferrin)
- VNN1 (vanin 1)
- LHX2 (LIM homeobox 2)
- TIMP3 (TIMP metallopeptidase inhibitor 3)
- ID4 (inhibitor of DNA binding 4)
- PLN (phospholamban)
- AGAP1 (ArfGAP with GTPase domain, ankyrin repeat and PH domain 1)
- RORA (RAR related orphan receptor A)
- HP (haptoglobin)
- DDX3Y (DEAD-box helicase 3 Y-linked)
- PEG3 (paternally expressed 3)
- ATP2B1 (ATPase plasma membrane Ca2+ transporting 1)
- GNAI1 (G protein subunit alpha i1)
- DUSP2 (dual specificity phosphatase 2)
- TNIK (TRAF2 and NCK interacting kinase)
- SPP1 (secreted phosphoprotein 1)
- POSTN (periostin)
- SAMD4A (sterile alpha motif domain containing 4A)
- MXRA5 (matrix remodeling associated 5)
- RPS4Y1 (ribosomal protein S4 Y-linked 1)
- ESR1 (estrogen receptor 1)
- SGCB (sarcoglycan beta)
- BMP2 (bone morphogenetic protein 2)
- NDFIP1 (Nedd4 family interacting protein 1)
- MAP2 (microtubule associated protein 2)
- GLUL (glutamate-ammonia ligase)
- ANOS1 (anosmin 1)
- FRY (FRY microtubule binding protein)
- DMXL2 (Dmx like 2)
- EPHA3 (EPH receptor A3)
- KCTD12 (potassium channel tetramerization domain containing 12)
- ELL2 (elongation factor for RNA polymerase II 2)
- ANPEP (alanyl aminopeptidase, membrane)
- KDM5D (lysine demethylase 5D)
- DOK5 (docking protein 5)
- ST6GAL1 (ST6 beta-galactoside alpha-2,6-sialyltransferase 1)
- GOLGA8A (golgin A8 family member A)
- COL21A1 (collagen type XXI alpha 1 chain)
- AGT (angiotensinogen)
- CITED2 (Cbp/p300 interacting transactivator with ED-rich tail 2)
- CD83 (CD83 molecule)
- TFPI (tissue factor pathway inhibitor)
- GALNT6 (polypeptide N-acetylgalactosaminyltransferase 6)
- FCER1G (Fc epsilon receptor Ig)
- SERPINF1 (serpin family F member 1)
- ITGAV (integrin subunit alpha V)
- HOPX (HOP homeobox)
- C5AR1 (complement C5a receptor 1)
- CCL4 (C-C motif chemokine ligand 4)
- HOMER1 (homer scaffold protein 1)
- LGR4 (leucine rich repeat containing G protein-coupled receptor 4)
- LYN (LYN proto-oncogene, Src family tyrosine kinase)
- ACSS3 (acyl-CoA synthetase short chain family member 3)
- CYP51A1 (cytochrome P450 family 51 subfamily A member 1)
- ADGRL3 (adhesion G protein-coupled receptor L3)
- RAMP1 (receptor activity modifying protein 1)

Decreased expression (92):
- ADGRG6 (adhesion G protein-coupled receptor G6)
- AKR1B10 (aldo-keto reductase family 1 member B10)
- AKR1C1 (aldo-keto reductase family 1 member C1)
- ALCAM (activated leukocyte cell adhesion molecule)
- ANXA3 (annexin A3)
- APOD (apolipoprotein D)
- ARHGAP29 (Rho GTPase activating protein 29)
- ARNT2 (aryl hydrocarbon receptor nuclear translocator 2)
- ATG3 (autophagy related 3)
- ATMIN (ATM interactor)
- B4GALT5 (beta-1,4-galactosyltransferase 5)
- BASP1 (brain abundant membrane attached signal protein 1)
- BICC1 (BicC family RNA binding protein 1)
- BST2 (bone marrow stromal cell antigen 2)
- CA2 (carbonic anhydrase 2)
- CCND1 (cyclin D1)
- CD24 (CD24 molecule)
- CDC20 (cell division cycle 20)
- CDC25B (cell division cycle 25B)
- CDH1 (cadherin 1)
- CLTA (clathrin light chain A)
- COTL1 (coactosin like F-actin binding protein 1)
- CSE1L (chromosome segregation 1 like)
- CXCL12 (C-X-C motif chemokine ligand 12)
- CYP1B1 (cytochrome P450 family 1 subfamily B member 1)
- DNAJA3 (DnaJ heat shock protein family (Hsp40) member A3)
- DNAJB1 (DnaJ heat shock protein family (Hsp40) member B1)
- EEF1A2 (eukaryotic translation elongation factor 1 alpha 2)
- ERBB2 (erb-b2 receptor tyrosine kinase 2)
- FGFR2 (fibroblast growth factor receptor 2)
- FHL2 (four and a half LIM domains 2)
- FKBP4 (FKBP prolyl isomerase 4)
- FMO1 (flavin containing dimethylaniline monoxygenase 1)
- FSTL1 (follistatin like 1)
- FZD7 (frizzled class receptor 7)
- G6PD (glucose-6-phosphate dehydrogenase)
- GDF15 (growth differentiation factor 15)
- GLOD4 (glyoxalase domain containing 4)
- GPRC5A (G protein-coupled receptor class C group 5 member A)
- GPX2 (glutathione peroxidase 2)
- HBB (hemoglobin subunit beta)
- HOXB7 (homeobox B7)
- HOXC6 (homeobox C6)
- HSPA1A (heat shock protein family A (Hsp70) member 1A)
- HSPA8 (heat shock protein family A (Hsp70) member 8)
- HSPB1 (heat shock protein family B (small) member 1)
- HSPH1 (heat shock protein family H (Hsp110) member 1)
- ID1 (inhibitor of DNA binding 1)
- IGFBP4 (insulin like growth factor binding protein 4)
- IGFBP5 (insulin like growth factor binding protein 5)
- IGFBP6 (insulin like growth factor binding protein 6)
- JCHAIN (joining chain of multimeric IgA and IgM)
- KAZN (kazrin, periplakin interacting protein)
- KRT17 (keratin 17)
- KRT18 (keratin 18)
- KRT7 (keratin 7)
- LAP3 (leucine aminopeptidase 3)
- LAPTM4B (lysosomal protein transmembrane 4 beta)
- LBR (lamin B receptor)
- LGALS3BP (galectin 3 binding protein)
- LIMCH1 (LIM and calponin homology domains 1)
- MALL (mal, T cell differentiation protein like)
- MALT1 (MALT1 paracaspase)
- MKNK2 (MAPK interacting serine/threonine kinase 2)
- MMP7 (matrix metallopeptidase 7)
- NMI (N-myc and STAT interactor)
- NQO1 (NAD(P)H quinone dehydrogenase 1)
- NR2F6 (nuclear receptor subfamily 2 group F member 6)
- OLFM4 (olfactomedin 4)
- PCNA (proliferating cell nuclear antigen)
- PFDN2 (prefoldin subunit 2)
- PLCB4 (phospholipase C beta 4)
- PNP (purine nucleoside phosphorylase)
- PROM1 (prominin 1)
- PSMA7 (proteasome 20S subunit alpha 7)
- PSMB8 (proteasome 20S subunit beta 8)
- PTPRK (protein tyrosine phosphatase receptor type K)
- RAE1 (ribonucleic acid export 1)
- RARRES1 (retinoic acid receptor responder 1)
- RPS11 (ribosomal protein S11)
- S100A2 (S100 calcium binding protein A2)
- S100A7 (S100 calcium binding protein A7)
- SCGB1D2 (secretoglobin family 1D member 2)
- SLPI (secretory leukocyte peptidase inhibitor)
- SOX9 (SRY-box transcription factor 9)
- TFAP2C (transcription factor AP-2 gamma)
- TPD52L1 (TPD52 like 1)
- TPM1 (tropomyosin 1)
- TXNRD1 (thioredoxin reductase 1)
- UBE2C (ubiquitin conjugating enzyme E2 C)
- VCP (valosin containing protein)
- XIST (X inactive specific transcript)
